Organism: Homo sapiens
Source: Enrichr library LINCS L1000 Chem Pert
Set type: genes differentially expressed after treatment with a drug or compound
Resource: https://clue.io/

Up-regulated or higher (100):
MSX1, LHCGR, SYNRG, ALDH7A1, COL14A1, KCNK5, HSPG2, IMPG1, NPM1, ZZZ3, KDM5B, POLR1HASP, NCR3, ZNHIT6, FLJ42627, ZNF365, ZNF839, KCNJ5, CAPN10, PATJ, ETS1, ARG2, ZNF84, PTMA, ACAA2,
FERMT2, ZSCAN12, FXYD5, ZBTB24, ENPP1, ZP2, SMC3, PCNA, ITCH, CRX, CEP76, TBC1D1, COPS8, GBE1, CDC14B, ALG12, XK, CTSE, USP15, HUS1, CCND2, ATOSB, TNFRSF9, ITGA2B, MTMR7,
ZNF783, TJAP1, ZZEF1, DIPK2B, WASHC3, NR4A3, HMGA2, AIMP1, PLCE1, GNG5, HACL2, LEPR, DUSP6, ICA1, PRAF2, NPAS2, ZRSR2, KRT6A, TMEM230, PLEKHH3, PRKG1, KCND3, MAP2K2, ZNRF4, SHTN1,
OSM, APMAP, TRPM3, ELAVL2, ZNF79, MAPRE3, COCH, CD93, HIC2, ZNHIT3, ZYX, MLEC, ARL4A, HLA-DRA, MEIS3P1, NEU2, MPZL1, HUNK, NBR1, VIPAS39, ASB4, ITGB4, ZSCAN16, PHKA1, ERG28

Down-regulated or lower (41):
- ADCY2 (adenylate cyclase 2)
- AICDA (activation induced cytidine deaminase)
- AKR1C1 (aldo-keto reductase family 1 member C1)
- AP1M2 (adaptor related protein complex 1 subunit mu 2)
- AP3S2 (adaptor related protein complex 3 subunit sigma 2)
- AQP1 (aquaporin 1 (Colton blood group))
- ARHGAP35 (Rho GTPase activating protein 35)
- ARID5B (AT-rich interaction domain 5B)
- ASMT (acetylserotonin O-methyltransferase)
- ATF7IP (activating transcription factor 7 interacting protein)
- ATP2B4 (ATPase plasma membrane Ca2+ transporting 4)
- ATP4A (ATPase H+/K+ transporting subunit alpha)
- ATXN7L1 (ataxin 7 like 1)
- AZI2 (5-azacytidine induced 2)
- BABAM2 (BRISC and BRCA1 A complex member 2)
- CCL5 (C-C motif chemokine ligand 5)
- CD7 (CD7 molecule)
- CIB2 (calcium and integrin binding family member 2)
- CLDN7 (claudin 7)
- DEPDC1 (DEP domain containing 1)
- DNAH17 (dynein axonemal heavy chain 17)
- DSCR4 (Down syndrome critical region 4)
- DYNC2LI1 (dynein cytoplasmic 2 light intermediate chain 1)
- DYNLL1 (dynein light chain LC8-type 1)
- EDDM3B (epididymal protein 3B)
- EHMT1 (euchromatic histone lysine methyltransferase 1)
- GAP43 (growth associated protein 43)
- GAPDH (glyceraldehyde-3-phosphate dehydrogenase)
- GATA3 (GATA binding protein 3)
- GM2A (ganglioside GM2 activator)
- GTF2E2 (general transcription factor IIE subunit 2)
- H3C11 (H3 clustered histone 11)
- NALF2 (NALCN channel auxiliary factor 2)
- NMT1 (N-myristoyltransferase 1)
- NTRK2 (neurotrophic receptor tyrosine kinase 2)
- OXCT1 (3-oxoacid CoA-transferase 1)
- PRDX6 (peroxiredoxin 6)
- SLC2A6 (solute carrier family 2 member 6)
- SMC4 (structural maintenance of chromosomes 4)
- TWF2 (twinfilin actin binding protein 2)
- VPS51 (VPS51 subunit of GARP complex)

Gene list: CPC005 HA1E 24H-ro 90-7501-10.0
